monensin
Homo sapiens, DSigDB

Evidence: expression signature from Connectivity Map microarrays

Down in HL60 cells (5):
CCR2 GJA9-MYCBP MS4A6A MYCBP SERPINB10

Up in HL60 cells (29):
- BCL3 (BCL3 transcription coactivator)
- CCL3 (C-C motif chemokine ligand 3)
- CCL3L1 (C-C motif chemokine ligand 3 like 1)
- CCL3L3 (C-C motif chemokine ligand 3 like 3)
- CD83 (CD83 molecule)
- DDIT3 (DNA damage inducible transcript 3)
- DUSP10 (dual specificity phosphatase 10)
- EMP1 (epithelial membrane protein 1)
- GPNMB (glycoprotein nmb)
- HCAR3 (hydroxycarboxylic acid receptor 3)
- IER3 (immediate early response 3)
- IFI30 (IFI30 lysosomal thiol reductase)
- IL1RN (interleukin 1 receptor antagonist)
- LGALS3 (galectin 3)
- MAFF (MAF bZIP transcription factor F)
- NFKBIA (NFKB inhibitor alpha)
- PIK3R2 (phosphoinositide-3-kinase regulatory subunit 2)
- PLIN2 (perilipin 2)
- PPP1R15A (protein phosphatase 1 regulatory subunit 15A)
- PTGER4 (prostaglandin E receptor 4)
- RELB (RELB proto-oncogene, NF-kB subunit)
- RGS1 (regulator of G protein signaling 1)
- RGS2 (regulator of G protein signaling 2)
- SGK1 (serum/glucocorticoid regulated kinase 1)
- SLC11A2 (solute carrier family 11 member 2)
- SNN (stannin)
- SPP1 (secreted phosphoprotein 1)
- SQSTM1 (sequestosome 1)
- TNFAIP3 (TNF alpha induced protein 3)

Up in MCF7 cells (43):
- ALDOC (aldolase, fructose-bisphosphate C)
- ANKZF1 (ankyrin repeat and zinc finger peptidyl tRNA hydrolase 1)
- AREG (amphiregulin)
- BHLHE40 (basic helix-loop-helix family member e40)
- BNIP3L (BCL2 interacting protein 3 like)
- CALU (calumenin)
- CCNG2 (cyclin G2)
- CDH1 (cadherin 1)
- CHAC1 (ChaC glutathione specific gamma-glutamylcyclotransferase 1)
- DDIT3 (DNA damage inducible transcript 3)
- DDIT4 (DNA damage inducible transcript 4)
- DUSP4 (dual specificity phosphatase 4)
- DUSP5 (dual specificity phosphatase 5)
- EGR1 (early growth response 1)
- EGR3 (early growth response 3)
- ETV5 (ETS variant transcription factor 5)
- FAM114A1 (family with sequence similarity 114 member A1)
- GDF15 (growth differentiation factor 15)
- GFPT1 (glutamine--fructose-6-phosphate transaminase 1)
- HERPUD1 (homocysteine inducible ER protein with ubiquitin like domain 1)
- HMGCR (3-hydroxy-3-methylglutaryl-CoA reductase)
- HMGCS1 (3-hydroxy-3-methylglutaryl-CoA synthase 1)
- HSD17B7 (hydroxysteroid 17-beta dehydrogenase 7)
- IDI1 (isopentenyl-diphosphate delta isomerase 1)
- INSIG1 (insulin induced gene 1)
- KDELR3 (KDEL endoplasmic reticulum protein retention receptor 3)
- KDM3A (lysine demethylase 3A)
- KLF6 (KLF transcription factor 6)
- KLHL24 (kelch like family member 24)
- LDLR (low density lipoprotein receptor)
- LPIN1 (lipin 1)
- MAFF (MAF bZIP transcription factor F)
- MSMO1 (methylsterol monooxygenase 1)
- MVD (mevalonate diphosphate decarboxylase)
- NEU1 (neuraminidase 1)
- PHLDA1 (pleckstrin homology like domain family A member 1)
- SCD (stearoyl-CoA desaturase)
- SEC23A (SEC23 homolog A, COPII component)
- SLC17A5 (solute carrier family 17 member 5)
- SLC7A11 (solute carrier family 7 member 11)
- SQLE (squalene epoxidase)
- VEGFA (vascular endothelial growth factor A)
- WIPI1 (WD repeat domain, phosphoinositide interacting 1)

Down in PC3 cells (3):
ID3, IL1B, THBS1

Up in PC3 cells (20):
CCNG2, CHAC1, DDIT3, DDIT4, GDF15, HERPUD1, HMOX1, INSIG1, LDLR, MIR612, NEAT1, NUPR1, PCK2, PPP1R15A, SLC7A11, SQLE, SQSTM1, STC2, TRIB3, ZNF165
